Organism: Rattus norvegicus
Source: Enrichr library TG GATES 2020
Set type: genes differentially expressed in rat or human cells and tissues after a compound
Resource: https://toxico.nibiohn.go.jp/english/

Genes (266):
Tpst1, Scd, Cdca3, Cenpf, Pmf1, Tasor, Cbx2, LOC100911030, Arhgap11a, Top2a, Cenpw, Golm1, Rt1-ec2, Cebpb, Prmt2ip, Mpeg1, Hdgf, Pbk, Ube2c, Csrp1, Nusap1, Ttk, Plgrkt, Pira2, Pklr,
Eprs1, Tead1, Prxl2b, Tacc3, Crygd, Slc35a3, Ppp4r2, Extl1, Bub1, Hsdl2, Slc22a5, Cyp4a3, Slc4a4, Map7d1, Pbsn, Gas6, Phf12, Pip4p2, Klrg1, Cdkn2d, Kif22, Cdk1, Scpep1, Ect2, Spa17,
Tkfc, Nav2, Rcan1, Aldh1b1, Pnpla3, Slc38a2, Tk1, Sack1d, Cyp51, LOC100912167, Cyp2j3, Pex11a, Cdc20, Man2a1, Rnf6, Dgkk, Kif23, Knstrn, Sptbn2, Rtn4rl1, Nqo1, Avpi1, Mki67, Ccnf, Mmp14,
Pcna, Rfc4, Nherf1, Ccnb2, Vnn1, Kif21a, Nrbp2, Wbp1l, Lcmt1, Serinc5, Alkbh5, Cobll1, Mtmr7, Tut4, Ddx39b, Spc24, Sapcd2, Nlk, Deptor, Frmd6, C2h4orf46, Nfe2, Slc13a3, Zfp827, Cisd2,
Lmnb1, Pfkfb1, Cep295, Mnd1, Kif20a, Dut, Wiz, C10h17orf67, Kif20b, Ifitm3, Adss1, Aurkb, Dnajb1, Rfc1, Gstp3, Cenpk, Kifc1, Glyatl2, Rbl1, E2f1, Kdm7a, Bub1b, Pla2g12a, F5, Arid1b,
H2ax, Zfp189, Dnajc9, Zc3h11a, Tubb6, Lbp, Dhfr, Cenpq, Prr5, Trim59, Ncaph, Nr0b2, Yars2, Sik2, Dlgap5, Rrm1, Hspb1, LOC685590, Sc5d, Meox2, Bmp5, H2az1, Hmgcs1, LOC102546992, Ca14,
Smchd1, Chordc1, Dst, Pi16, Cks2, Cmtm6, Il1r1, Fabp4, Mad2l1, Fgfr3, Idi1, Cdc50b, Acot12, Zwilch, Il6st, Ngdn, Lrat, Tcf19, Fgl1, Spc25, Tnfrsf9, Slc13a4, Tstd1, Slc30a1, Atad2,
Depdc1, Asph, Ddc, Ubr3, Kif11, Slc30a10, Prc1, Psat1, Dctpp1, Slc2a5, Cdca8, Elovl5, Mgst3, Lgsn, Pclaf, AMD2, Mtmr4, Camk2n1, Ccna2, Fabp5, Gde1, Cish, Smurf2, GM4961, Ccdc6,
Igll2, Racgap1, Kif18b, Hmgn2, Tent4b, Zeb2, Hs2st1, Ncapd2, Alas1, Hspa13, Ptpn12, Ephb6, Slc25a15, Acy3, Mdp1, Slc6a9, Igip, Akr1c3, Ube2t, Hnrnpa1, Thrsp, Nr2f2, Arl6ip1, Slc22a23, Tmem248,
Tubb5, Nr1d2, Cdkn3, Fmo5, Hmmr, Igfbp1, Ccdc34, Asrgl1, Shisa3, Vegfb, Shcbp1, Plk1, Vps36, Dtymk, Mturn, Sik1, Psmb9, Iqgap3, Aurka, Kctd6, Atp8b1, Tsc22d2, Adgrf5, Stat3, Thnsl2,
Ccnb1, Afp, Cmss1, Crebl2, Ctr9, Efhd1, Nphp1, Mgmt, Gpr146, Pttg1, Ska1, Prim1, Dhx36, Kdm5c, Mrap2, Dact2

Gene set: 24hr pemoline
